# BRD-A06352508_SB 218078_PC3_6.0_h_10.0_um

Organism: Homo sapiens
Source: Harmonizome dataset LINCS L1000 CMAP Signatures of Differentially Expressed Genes for Small Molecules
Set type: small molecule perturbation
Association: gene-small molecule associations by differential expression of gene following small molecule perturbation
Measurement: gene expression by L1000 assay

Increased expression (26):
1060P11.3, ABAT, ADO, AREG, C3, CD74, CHI3L1, CLU, CYBRD1, DACH1, EREG, ESR1, FHL1, GPM6B, HLA-B, HOPX, KRT19, METRN, MFAP5, MSLN, MXRA5, PTGS2, SATB2, SPON1, TRIM2,
ZFP36L2

Decreased expression (38):
MAP4K4, HSPA8, IL1B, RASA1, CTSH, HOXC6, NAV3, TMEM97, NRN1, CHN2, CDC25B, TBC1D4, CD58, SPC25, ACTC1, ADAM10, P3H2, ALOX5, AMIGO2, DNAJA1, ITGA6, BUB1, KIF20A, PLAAT3, PXDN,
BLCAP, FAM13A, TLE1, ADRB2, KIF2C, ATP1B1, TXNRD1, REXO2, DUSP4, CX3CR1, DLGAP5, PPP1CC, DUSP6
